Gene set: CPC006 VCAP 24H-BRD-K31342827-12.12
Species: Homo sapiens
Database: Enrichr library LINCS L1000 Chem Pert
Set type: genes differentially expressed after treatment with a drug or compound
Resource: https://clue.io/

Up-regulated or higher (105):
ARTN, ITPR2, LDAH, COBLL1, GHR, NR0B2, IKBKB, URI1, HDGFL3, RPL39L, FXYD7, SERPINA1, TMEM230, CYLD, SKIC2, JAKMIP2, ARHGAP28, IQGAP1, NIPSNAP1, CA12, ADRA1A, DNAH9, CELSR3, CRK, HLF,
ZNF33B, H3C11, CD47, NALF2, HS6ST1, APBB2, IL16, ARL1, GIT2, CBFA2T2, ARID5B, DSG2, HHLA1, HOMER2, CACNG4, NCK2, FAIM, CPE, EHD1, BATF, EIF4E2, ALOX12B, APMAP, ATP2B1, AOC2,
ESR1, WSB1, CIZ1, CPOX, CAV2, NOTCH1, KCNQ1, AMDHD2, LINC00472, NAXD, ATP2B2, CACNG5, RBFOX1, GMNN, HEXIM1, PPP2R5B, PTPRC, AURKA, BTF3P11, ATRN, NR0B1, CDK2, CLCNKB, CFAP45, FOXO4,
YWHAE, PSG6, SPAG7, EPS8, CPNE6, ATP5F1C, SYK, CNOT7, NQO2, DAP, GGA2, ITCH, BZW1, ARHGAP11A, DDX27, DNAJC9, CRYBB1, KANSL1L, CLTA, AKR1C3, JPT2, COPZ2, DICER1, HNRNPL, EP400,
STK10, CDC14B, SGF29, TIPARP, ADH5

Down-regulated or lower (119):
- FZD1 (frizzled class receptor 1)
- APOBEC3A (apolipoprotein B mRNA editing enzyme catalytic subunit 3A)
- CD68 (CD68 molecule)
- H2BC8 (H2B clustered histone 8)
- SNTB2 (syntrophin beta 2)
- BLK (BLK proto-oncogene, Src family tyrosine kinase)
- RTN3 (reticulon 3)
- IL17RC (interleukin 17 receptor C)
- STC1 (stanniocalcin 1)
- TATDN2 (TatD DNase domain containing 2)
- CST8 (cystatin 8)
- IFI44L (interferon induced protein 44 like)
- GCAT (glycine C-acetyltransferase)
- CDC42 (cell division cycle 42)
- GPATCH3 (G-patch domain containing 3)
- ECE2 (endothelin converting enzyme 2)
- EIF3G (eukaryotic translation initiation factor 3 subunit G)
- SPTAN1 (spectrin alpha, non-erythrocytic 1)
- IGF2R (insulin like growth factor 2 receptor)
- TARBP1 (tRNA guanosine 2 -O-methyltransferase TARBP1)
- CASP6 (caspase 6)
- CD55 (CD55 molecule (Cromer blood group))
- CD84 (CD84 molecule)
- RETREG2 (reticulophagy regulator family member 2)
- PLCB3 (phospholipase C beta 3)
- KCNJ13 (potassium inwardly rectifying channel subfamily J member 13)
- CYP1A2 (cytochrome P450 family 1 subfamily A member 2)
- DACT1 (dishevelled binding antagonist of beta catenin 1)
- ACSL5 (acyl-CoA synthetase long chain family member 5)
- ALDH6A1 (aldehyde dehydrogenase 6 family member A1)
- GLS (glutaminase)
- ARB2A (ARB2 cotranscriptional regulator A)
- BCAT1 (branched chain amino acid transaminase 1)
- ARHGEF12 (Rho guanine nucleotide exchange factor 12)
- PTPRJ (protein tyrosine phosphatase receptor type J)
- LLPH (LLP homolog, long-term synaptic facilitation factor)
- CD6 (CD6 molecule)
- ARG2 (arginase 2)
- BAZ2A (bromodomain adjacent to zinc finger domain 2A)
- HNRNPH2 (heterogeneous nuclear ribonucleoprotein H2)
- CLSPN (claspin)
- CYB5B (cytochrome b5 type B)
- ACO2 (aconitase 2)
- MCFD2 (multiple coagulation factor deficiency 2, ER cargo receptor complex subunit)
- ASTE1 (asteroid structure-specific endonuclease 1)
- PAFAH1B1 (platelet activating factor acetylhydrolase 1b regulatory subunit 1)
- MTCL1 (microtubule crosslinking factor 1)
- KCNJ14 (potassium inwardly rectifying channel subfamily J member 14)
- RALB (RAS like proto-oncogene B)
- GPR161 (G protein-coupled receptor 161)
- IDUA (alpha-L-iduronidase)
- DICER1 (dicer 1, ribonuclease III)
- ANK2 (ankyrin 2)
- BABAM2 (BRISC and BRCA1 A complex member 2)
- ITSN2 (intersectin 2)
- EPB41L2 (erythrocyte membrane protein band 4.1 like 2)
- PIGK (phosphatidylinositol glycan anchor biosynthesis class K)
- GRIN1 (glutamate ionotropic receptor NMDA type subunit 1)
- NUP205 (nucleoporin 205)
- GYS1 (glycogen synthase 1)
- GRM4 (glutamate metabotropic receptor 4)
- DTX2 (deltex E3 ubiquitin ligase 2)
- NPR2 (natriuretic peptide receptor 2)
- GAL (galanin and GMAP prepropeptide)
- ADCY2 (adenylate cyclase 2)
- DENR (density regulated re-initiation and release factor)
- TAF1D (TATA-box binding protein associated factor, RNA polymerase I subunit D)
- TRAPPC6A (trafficking protein particle complex subunit 6A)
- AAGAB (alpha and gamma adaptin binding protein)
- SPACA9 (sperm acrosome associated 9)
- MAPK9 (mitogen-activated protein kinase 9)
- KIAA0319L (KIAA0319 like)
- SMARCA4 (SWI/SNF related BAF chromatin remodeling complex subunit ATPase 4)
- BMX (BMX non-receptor tyrosine kinase)
- PTPN13 (protein tyrosine phosphatase non-receptor type 13)
- BAD (BCL2 associated agonist of cell death)
- INF2 (inverted formin 2)
- FERMT2 (FERM domain containing kindlin 2)
- GPER1 (G protein-coupled estrogen receptor 1)
- PKP3 (plakophilin 3)
- FBXO40 (F-box protein 40)
- ADK (adenosine kinase)
- ARID1A (AT-rich interaction domain 1A)
- NUP210 (nucleoporin 210)
- CENPQ (centromere protein Q)
- IVD (isovaleryl-CoA dehydrogenase)
- ADCY9 (adenylate cyclase 9)
- PROS1 (protein S)
- ENDOU (endonuclease, poly(U) specific)
- ACTB (actin beta)
- AIF1 (allograft inflammatory factor 1)
- PPP1R17 (protein phosphatase 1 regulatory subunit 17)
- JPT2 (Jupiter microtubule associated homolog 2)
- CSNK1G1 (casein kinase 1 gamma 1)
- PPID (peptidylprolyl isomerase D)
- IQCC (IQ motif containing C)
- ACTL8 (actin like 8)
- BLCAP (BLCAP apoptosis inducing factor)
- CAPZB (capping actin protein of muscle Z-line subunit beta)
- KARS1 (lysyl-tRNA synthetase 1)
- ACTL7B (actin like 7B)
- PGRMC1 (progesterone receptor membrane component 1)
- AGRN (agrin)
- COCH (cochlin)
- DIMT1 (DIM1 rRNA methyltransferase and ribosome maturation factor)
- ALOX5AP (arachidonate 5-lipoxygenase activating protein)
- ATIC (5-aminoimidazole-4-carboxamide ribonucleotide formyltransferase/IMP cyclohydrolase)
- CALY (calcyon neuron specific vesicular protein)
- WIPI1 (WD repeat domain, phosphoinositide interacting 1)
- SEC61A2 (SEC61 translocon subunit alpha 2)
- CTTN (cortactin)
- VIPAS39 (VPS33B interacting protein, apical-basolateral polarity regulator, spe-39 homolog)
- ULK2 (unc-51 like autophagy activating kinase 2)
- CORO1A (coronin 1A)
- ATP2C1 (ATPase secretory pathway Ca2+ transporting 1)
- AGK (acylglycerol kinase)
- AURKA (aurora kinase A)
- CCNA2 (cyclin A2)
- ACSBG1 (acyl-CoA synthetase bubblegum family member 1)
